Gene set: BRD-K61733751
Species: Homo sapiens
Database: Harmonizome dataset LINCS L1000 CMAP Chemical Perturbation Consensus Signatures
Set type: small molecule perturbation
Association: gene-small molecule associations by differential expression of gene following small molecule perturbation
Measurement: gene expression by L1000 assay

Increased expression (189):
ZNF385D, EMP3, DNMBP, ACLY, ARL4C, HYDIN, CD177, ZNF609, PDCD11, HSPB1, IGFALS, PARP4, ESPN, NOLC1, ZNF395, RXRG, FNDC3B, COLGALT2, DRD3, NTN3, ENTREP3, TEX261, FCGRT, PLCE1, HMGA2,
NME4, FARSA, CAPN2, LYPLA2, GUCA2A, MMS19, TTLL5, CTSZ, NMB, PIGR, ANGPTL7, S1PR2, SOX2, PLEKHA4, EFEMP2, FAM215A, FABP3, PPARA, TRAM2, TNC, DCAKD, ASAP3, ARHGEF40, MAPK14, KRT37,
SEC14L2, TRO, CERS2, COL9A3, C11orf21, CDK5RAP2, FOXC2, DEFA6, ALDH18A1, ADGRE5, AQR, CORO2B, OTUD7B, SLC52A1, IL36R, HOXB8, TLX1, PDE8A, UBTD1, SMAGP, STEAP1B, AP3B1, FOXD1, RRP1B, ROM1,
GNAT1, TAPBPL, WWC3, MATN4, ITGA7, SACS, PLEKHB1, RGS19, CNIH3, NIBAN1, BARX1, POMC, DOCK2, ADAMTSL2, CRX, UCK2, DDR1, PPP2CB, LAMC1, GRB10, SPTBN5, SYNPO, GAST, IGFBP6, FZD2,
PGF, P2RX6, TGFA, SLC16A8, SLC29A1, PI15, KDM4C, MXRA8, KIF13B, ARHGAP19, ITGB1, ACACB, IL1RAPL1, CABP2, SCTR, GUCA2B, RIN3, KRT3, INSRR, THRAP3, AQP8, S100B, RIPOR1, ARHGEF15, KRT1,
DAD1, PFN1, SLC46A3, CRACDL, RING1, ADCY8, CWF19L1, TNK1, HK2, ZZEF1, RETN, ARHGEF6, UBAP2L, ARMCX3, PCDHGB4, EVX1, TRPV2, IQGAP1, EPCIP, MAP4, AHNAK, PTPRK, CTNNA1, SLC39A2, ZNF197,
KLF2, HAS2, NFX1, EIF5B, PBX2P1, ATP2B4, INTS9, SNTB2, HTRA1, SYNE3, TMEM131, ITPR3, PDE1B, CPA3, CHRNE, ALX3, NUP205, CDK4, DLG1, PRRC2B, LRP5L, RAC2, SMARCAL1, GUCY2D, ANKFY1,
ACADS, DUOX1, PHAF1, ETV3, MTA2, TRAF3, SRSF1, MAGEC3, EHD2, EP400, HTR7P1, TAL1, KRT76, LETM1

Decreased expression (230):
HSP90B2P, ITGB5, STK25, GMNN, UBE2W, TMEM106B, PTBP2, CEP15, MIA3, ZNF200, MICU2, PCLO, GCH1, PDLIM5, KRT23, TMEM168, LAT2, CLEC7A, VPS4B, RAE1, CACNA1D, TFAP2A, NDUFA5, MANSC1, ZCCHC10,
OSBPL8, ACRV1, N4BP1, WASL, GPR17, CHODL, RAB2A, SPAG1, COIL, TAF11, SPAG16, TYW2, BTBD8, ST6GALNAC5, ZNF223, RRM2, GYG1, DYNC1LI1, ZFPM2, PYROXD1, NAA50, NOL4, CYP3A5, PSMC6, OBI1,
NUP42, UBE2D1, ETS2, RFK, FARP2, RGS7, CDC73, PASK, SAR1B, RECQL, VCPKMT, BSN, ZFAND6, CBR1, PRND, ATG4B, ENC1, PSMG2, ICOS, CPNE3, PDLIM3, CNOT6, SOS2, COXFA4, ZNF136,
CRNKL1, ZC2HC1A, ZFP64, ASIC2, HCFC2, ULK2, CHTOP, OLR1, HACD2, PMPCB, ERGIC2, LRRC40, HPCAL4, ALDH3A2, LACTB2, ABI1, VAPA, DEDD, RNF139, MYOM1, LINC00667, THOC7, AKAP10, SP4, GTF2E1,
KCND2, GAPDHS, STXBP3, STX1A, RAB5A, AAK1, MRPL44, STXBP5L, C5orf22, LRTM1, BLZF1, ACTL6A, AHR, TSG101, FASTKD3, TMEM11, PLCB1, SPAST, PPP2R5C, HESX1, AGFG1, TDO2, KATNBL1, CRB1, ATP6AP2,
CASP3, SGCD, GPR137B, SLC25A16, C1D, GAD2, GRHL2, CSGALNACT2, GOLT1B, DENR, NHS, CCDC7, ZNF350, HPS5, SCN2A, CBX3, ZNF443, TRAPPC2, IMPA1, E2F1, HPRT1, SNAP91, CCL20, UBQLN3, KATNA1,
RNF19B, SMNDC1, CNIH1, OXCT1, TMPRSS4, AP1AR, ACSL4, CDH13, TAF2, RNF6, GUSB, MTDH, LIN7C, COL10A1, MAPK1IP1L, SCN3B, CMTM6, SEPHS2, APOM, FMR1, PHTF2, DGKB, STAG3L4, CENPU, CDK1,
CACNA2D3, DAAM1, CRLF3, C1orf174, PRELID3B, CSTF3, RANBP17, TMEM9B, CKM, TCAF1, ACTL6B, KIAA0319, WTAP, CPT2, GPR19, L2HGDH, MTERF4, BLTP3B, TIPRL, ZNF226, SYN1, DHPS, PCNA, GOLGA8H, NRBF2,
PSG4, ARHGEF3, RNF34, RB1CC1, ZMPSTE24, SAYSD1, CCNG2, CAPZA2, RAB17, ZPBP, TMEM242, IL1A, YIPF4, USP33, MTMR6, RUNDC3A, EED, PHLDA2, ZFAND1, AKAP11, ZNF468, CFAP69, HTR2A, RWDD2A, SKAP2,
PMS2P5, TMEM50A, INPP5B, AOX1, CLCC1
